Set: CPC016 A375 6H-devazepide-10.0
Species: Homo sapiens
Database: Enrichr library LINCS L1000 Chem Pert
Set type: genes differentially expressed after treatment with a drug or compound
Resource: https://clue.io/

Up-regulated or higher (34):
- AKAP8L (A-kinase anchoring protein 8 like)
- AKAP9 (A-kinase anchoring protein 9)
- ALDOB (aldolase, fructose-bisphosphate B)
- AMZ2 (archaelysin family metallopeptidase 2)
- APOE (apolipoprotein E)
- ARL4A (ARF like GTPase 4A)
- ATG4B (autophagy related 4B cysteine peptidase)
- BSPRY (B-box and SPRY domain containing)
- C5 (complement C5)
- C6orf62 (chromosome 6 open reading frame 62)
- CCR3 (C-C motif chemokine receptor 3)
- DCUN1D4 (defective in cullin neddylation 1 domain containing 4)
- DICER1 (dicer 1, ribonuclease III)
- ERLIN1 (ER lipid raft associated 1)
- FMO5 (flavin containing dimethylaniline monoxygenase 5)
- FNBP1 (formin binding protein 1)
- GAPDH (glyceraldehyde-3-phosphate dehydrogenase)
- H2AC11 (H2A clustered histone 11)
- HSP90B1 (heat shock protein 90 beta family member 1)
- HSPH1 (heat shock protein family H (Hsp110) member 1)
- IGHM (immunoglobulin heavy constant mu)
- IMPG1 (interphotoreceptor matrix proteoglycan 1)
- LOXL1 (lysyl oxidase like 1)
- MELK (maternal embryonic leucine zipper kinase)
- NALF2 (NALCN channel auxiliary factor 2)
- NFIB (nuclear factor I B)
- NREP (neuronal regeneration related protein)
- PHGDH (phosphoglycerate dehydrogenase)
- PTK2B (protein tyrosine kinase 2 beta)
- RASA1 (RAS p21 protein activator 1)
- SMC1A (structural maintenance of chromosomes 1A)
- TERF2IP (TERF2 interacting protein)
- UBE3B (ubiquitin protein ligase E3B)
- ZNF586 (zinc finger protein 586)

Down-regulated or lower (20):
- ACSBG1 (acyl-CoA synthetase bubblegum family member 1)
- AK2 (adenylate kinase 2)
- AKAP13 (A-kinase anchoring protein 13)
- AKT1 (AKT serine/threonine kinase 1)
- ALDH9A1 (aldehyde dehydrogenase 9 family member A1)
- ALDOA (aldolase, fructose-bisphosphate A)
- B4GALT7 (beta-1,4-galactosyltransferase 7)
- CDKN2D (cyclin dependent kinase inhibitor 2D)
- CLEC1B (C-type lectin domain family 1 member B)
- COPZ1 (coat protein complex I subunit zeta 1)
- DAB2 (DAB adaptor protein 2)
- GAPDH (glyceraldehyde-3-phosphate dehydrogenase)
- HLA-DMA (major histocompatibility complex, class II, DM alpha)
- KIAA0509
- OTUB1 (OTU deubiquitinase, ubiquitin aldehyde binding 1)
- POP4 (POP4 ribonuclease P/MRP subunit)
- PTPRA (protein tyrosine phosphatase receptor type A)
- SKIC2 (SKI2 subunit of superkiller complex)
- TLE6 (TLE family member 6, subcortical maternal complex member)
- ZNF821 (zinc finger protein 821)
